L-Thyroxine (sodium salt pentahydrate)_PANC-1
Homo sapiens, Harmonizome dataset Tahoe Therapeutics Tahoe 100M Perturbation Atlas

L-Thyroxine (sodium salt pentahydrate) perturbation in PANC-1 cell line (Tahoe Therapeutics)

Set type: drug perturbation
Association: gene-drug perturbation associations by differential expression of gene following drug perturbation
Measurement: gene expression by RNA-seq

Increased expression (100):
- JMJD1C (jumonji domain containing 1C)
- RPS2 (ribosomal protein S2)
- HSP90AB1 (heat shock protein 90 alpha family class B member 1)
- FNDC3B (fibronectin type III domain containing 3B)
- MT2A (metallothionein 2A)
- KTN1 (kinectin 1)
- ZFP36 (ZFP36 zinc finger CCCH-type)
- TXNRD1 (thioredoxin reductase 1)
- ARRDC3 (arrestin domain containing 3)
- PLOD2 (procollagen-lysine,2-oxoglutarate 5-dioxygenase 2)
- ERRFI1 (ERBB receptor feedback inhibitor 1)
- SNX14 (sorting nexin 14)
- TBC1D8 (TBC1 domain family member 8)
- TAF1D (TATA-box binding protein associated factor, RNA polymerase I subunit D)
- TRA2A (transformer 2 alpha homolog)
- ZNF292 (zinc finger protein 292)
- NPM1 (nucleophosmin 1)
- MYH9 (myosin heavy chain 9)
- BIRC2 (baculoviral IAP repeat containing 2)
- GOLGA4 (golgin A4)
- SAMD4B (sterile alpha motif domain containing 4B)
- GCNT2 (glucosaminyl (N-acetyl) transferase 2 (I blood group))
- P4HA1 (prolyl 4-hydroxylase subunit alpha 1)
- XPO1 (exportin 1)
- USP3 (ubiquitin specific peptidase 3)
- HSPA9 (heat shock protein family A (Hsp70) member 9)
- KDM2A (lysine demethylase 2A)
- AFDN (afadin, adherens junction formation factor)
- STAT3 (signal transducer and activator of transcription 3)
- APLP2 (amyloid beta precursor like protein 2)
- MED13L (mediator complex subunit 13L)
- SMAD3 (SMAD family member 3)
- RNF145 (ring finger protein 145)
- ARHGEF12 (Rho guanine nucleotide exchange factor 12)
- NOP58 (NOP58 ribonucleoprotein)
- REV3L (REV3 like, DNA directed polymerase zeta catalytic subunit)
- OGA (O-GlcNAcase)
- PUM2 (pumilio RNA binding family member 2)
- ARID4B (AT-rich interaction domain 4B)
- DGKD (diacylglycerol kinase delta)
- WWTR1 (WW domain containing transcription regulator 1)
- PCBP2 (poly(rC) binding protein 2)
- EIF3A (eukaryotic translation initiation factor 3 subunit A)
- SPAG9 (sperm associated antigen 9)
- SET (SET nuclear proto-oncogene)
- MATR3 (matrin 3)
- DDIT4 (DNA damage inducible transcript 4)
- PRKDC (protein kinase, DNA-activated, catalytic subunit)
- FMNL2 (formin like 2)
- ANO6 (anoctamin 6)
- NAP1L1 (nucleosome assembly protein 1 like 1)
- SEPTIN9 (septin 9)
- B2M (beta-2-microglobulin)
- ADAM17 (ADAM metallopeptidase domain 17)
- CCNL1 (cyclin L1)
- RBPJ (recombination signal binding protein for immunoglobulin kappa J region)
- SFTPA2 (surfactant protein A2)
- PNISR (PNN interacting serine and arginine rich protein)
- CRIM1 (cysteine rich transmembrane BMP regulator 1)
- ZCCHC7 (zinc finger CCHC-type containing 7)
- SUPT5H (SPT5 homolog, DSIF elongation factor subunit)
- AP2B1 (adaptor related protein complex 2 subunit beta 1)
- NUCKS1 (nuclear casein kinase and cyclin dependent kinase substrate 1)
- ERO1A (endoplasmic reticulum oxidoreductase 1 alpha)
- TAF15 (TATA-box binding protein associated factor 15)
- ESYT2 (extended synaptotagmin 2)
- MBNL1 (muscleblind like splicing regulator 1)
- RPS3 (ribosomal protein S3)
- SCAF11 (SR-related CTD associated factor 11)
- PHIP (PHIP subunit of CUL4-Ring ligase complex)
- KMT2E (lysine methyltransferase 2E (inactive))
- NUP58 (nucleoporin 58)
- RPS12 (ribosomal protein S12)
- PDIA6 (protein disulfide isomerase family A member 6)
- HNRNPR (heterogeneous nuclear ribonucleoprotein R)
- YAP1 (Yes1 associated transcriptional regulator)
- FOSL1 (FOS like 1, AP-1 transcription factor subunit)
- PRRC2C (proline rich coiled-coil 2C)
- PDE8A (phosphodiesterase 8A)
- PABPC1 (poly(A) binding protein cytoplasmic 1)
- RLF (RLF zinc finger)
- MYOF (myoferlin)
- KMT2A (lysine methyltransferase 2A)
- MSN (moesin)
- SPTBN1 (spectrin beta, non-erythrocytic 1)
- IRAK2 (interleukin 1 receptor associated kinase 2)
- SBNO1 (strawberry notch homolog 1)
- TPD52 (tumor protein D52)
- RBM39 (RNA binding motif protein 39)
- FOXO3 (forkhead box O3)
- TFDP2 (transcription factor Dp-2)
- NUP153 (nucleoporin 153)
- HSP90B1 (heat shock protein 90 beta family member 1)
- ADM (adrenomedullin)
- MAP3K2 (mitogen-activated protein kinase kinase kinase 2)
- CALU (calumenin)
- BRD2 (bromodomain containing 2)
- PPP6R3 (protein phosphatase 6 regulatory subunit 3)
- ITGB1 (integrin subunit beta 1)
- PPFIA1 (PPFI scaffold protein A1)

Decreased expression (100):
VIM, AKAP12, AHNAK, VCL, MKI67, RPL35A, TMSB10, RPS16, THSD4, EGFR, DST, EIF4G2, SLC35F3, EGR1, KCNMA1, HSPA5, HMGA2, DIAPH2, RPS24, ATG7, LPP, HSPG2, CARD18, YWHAB, CENPE,
EHBP1, MTHFD1L, DDX3X, KRT8, CTSD, INTS6, MAP1B, PTP4A2, ACTG1, UBASH3B, EXT1, MCL1, KRR1, LRBA, MSRB3, EIF4G3, ZNF780B, MYO1E, KPNB1, CAP1, SERPINE1, CDK13, TPT1, RASAL2, GNB1,
HNRNPU, PRSS23, GNAS, ATP5F1B, FTL, ARPC2, UAP1, CENPF, TM4SF1, VBP1, RBMX, NOL7, RPL34, ITPR1, PSMC4, CUX1, DEK, NFKBIB, GALNT1, RPLP1, ZYX, CTNNA1, STXBP5, DOCK1, R3HDM2,
RPS29, AKT2, CSTF3, BMAL2, RPL23, UGGT2, RPLP2, TPM1, NABP1, AK6, RPL10A, SLC38A2, RPL37A, RPS27A, PLIN2, TANC2, ATF7, BRI3BP, CAVIN1, LRRFIP1, TOR1AIP2, VPS13B, SUN1, PABPC4, HLCS
